# CRCGN015_MCF10A.TP53.M_24H:I14

Organism: Homo sapiens
Source: Harmonizome dataset Carcinogenome Chemical Perturbation Carcinogenicity Signatures
Set type: small molecule perturbation
Association: gene-small molecule perturbation associations by differential expression of gene following small molecule perturbation
Measurement: gene expression by L1000 assay

toluene diisocyanate 33.93 um perturbation at 24 h in MCF10A.TP53.M (Carcinogenome)

Increased expression (14):
MAP7, TBX2, SYNE2, GNA15, CCNF, TIPARP, CASP10, PDLIM1, MAP3K5, ACBD3, DPH2, IRF6, CLCA2, ESRP1

Decreased expression (27):
PCCB, GRWD1, LYPLA1, CLPX, LSM5, HIF1A, CD81, SEC61G, ATP5F1E, DPY19L1, GGCT, LYRM4, AP2S1, UQCR11, AVL9, ZNF432, LYPLA1-TCEA1, CDH22, UBE2V2, NT5DC2, SNRPE, RGN, XKR8, TMEM258, PLOD2,
ZNF358, PIH1D1
